Gene list: Dexmedetomidine_NCI-H2030
Species: Homo sapiens
Database: Harmonizome dataset Tahoe Therapeutics Tahoe 100M Perturbation Atlas
Description: Dexmedetomidine perturbation in NCI-H2030 cell line (Tahoe Therapeutics)
Set type: drug perturbation
Association: gene-drug perturbation associations by differential expression of gene following drug perturbation
Measurement: gene expression by RNA-seq

Increased expression (100):
- VIM (vimentin)
- PTMA (prothymosin alpha)
- TM4SF1 (transmembrane 4 L six family member 1)
- AKAP12 (A-kinase anchoring protein 12)
- GRAMD1B (GRAM domain containing 1B)
- HSP90AB1 (heat shock protein 90 alpha family class B member 1)
- RPS27A (ribosomal protein S27a)
- RPL23 (ribosomal protein L23)
- EEF2 (eukaryotic translation elongation factor 2)
- NPM1 (nucleophosmin 1)
- TPM3 (tropomyosin 3)
- HSPA8 (heat shock protein family A (Hsp70) member 8)
- MKI67 (marker of proliferation Ki-67)
- RPS3 (ribosomal protein S3)
- UBC (ubiquitin C)
- RPL4 (ribosomal protein L4)
- TMSB10 (thymosin beta 10)
- IER3 (immediate early response 3)
- TOP2A (DNA topoisomerase II alpha)
- RPL26 (ribosomal protein L26)
- NAP1L1 (nucleosome assembly protein 1 like 1)
- AHNAK (AHNAK nucleoprotein)
- POTEF (POTE ankyrin domain family member F)
- ENO1 (enolase 1)
- RPL37A (ribosomal protein L37a)
- SLC2A3 (solute carrier family 2 member 3)
- HDGF (heparin binding growth factor)
- SPTBN1 (spectrin beta, non-erythrocytic 1)
- ASPH (aspartate beta-hydroxylase)
- HSP90B1 (heat shock protein 90 beta family member 1)
- PABPC1 (poly(A) binding protein cytoplasmic 1)
- TFPI2 (tissue factor pathway inhibitor 2)
- RPS8 (ribosomal protein S8)
- S100A6 (S100 calcium binding protein A6)
- AP2B1 (adaptor related protein complex 2 subunit beta 1)
- RPS25 (ribosomal protein S25)
- DNAJC5 (DnaJ heat shock protein family (Hsp40) member C5)
- RPS12 (ribosomal protein S12)
- ACTG1 (actin gamma 1)
- RACK1 (receptor for activated C kinase 1)
- YBX1 (Y-box binding protein 1)
- EEF1A1 (eukaryotic translation elongation factor 1 alpha 1)
- LMNA (lamin A/C)
- HNRNPA1 (heterogeneous nuclear ribonucleoprotein A1)
- SRP14 (signal recognition particle 14)
- PRRC2A (proline rich coiled-coil 2A)
- SRRM2 (serine/arginine repetitive matrix 2)
- EIF4A1 (eukaryotic translation initiation factor 4A1)
- PHLDA1 (pleckstrin homology like domain family A member 1)
- HNRNPA2B1 (heterogeneous nuclear ribonucleoprotein A2/B1)
- CALM2 (calmodulin 2)
- RPS24 (ribosomal protein S24)
- CCT5 (chaperonin containing TCP1 subunit 5)
- RPS4Y1 (ribosomal protein S4 Y-linked 1)
- SET (SET nuclear proto-oncogene)
- RPL5 (ribosomal protein L5)
- PTPRF (protein tyrosine phosphatase receptor type F)
- STC1 (stanniocalcin 1)
- ARL6IP1 (ARL6 interacting reticulophagy regulator 1)
- CFLAR (CASP8 and FADD like apoptosis regulator)
- FAM107B (family with sequence similarity 107 member B)
- RPS2 (ribosomal protein S2)
- RPL19 (ribosomal protein L19)
- FLNA (filamin A)
- TUBB (tubulin beta class I)
- EEF1G (eukaryotic translation elongation factor 1 gamma)
- RPL18 (ribosomal protein L18)
- RPL36A (ribosomal protein L36a)
- SFTPA2 (surfactant protein A2)
- NPR2 (natriuretic peptide receptor 2)
- UPP1 (uridine phosphorylase 1)
- RPS17 (ribosomal protein S17)
- DGKD (diacylglycerol kinase delta)
- YWHAE (tyrosine 3-monooxygenase/tryptophan 5-monooxygenase activation protein epsilon)
- ANP32A (acidic nuclear phosphoprotein 32 family member A)
- SLC38A2 (solute carrier family 38 member 2)
- HADHA (hydroxyacyl-CoA dehydrogenase trifunctional multienzyme complex subunit alpha)
- RSL1D1 (ribosomal L1 domain containing 1)
- RPL31 (ribosomal protein L31)
- S100A10 (S100 calcium binding protein A10)
- RHOA (ras homolog family member A)
- EIF4A2 (eukaryotic translation initiation factor 4A2)
- S100A9 (S100 calcium binding protein A9)
- VPS72 (vacuolar protein sorting 72 homolog)
- SRGN (serglycin)
- AXL (AXL receptor tyrosine kinase)
- MYL6 (myosin light chain 6)
- CAVIN1 (caveolae associated protein 1)
- PDIA4 (protein disulfide isomerase family A member 4)
- PM20D1 (peptidase M20 domain containing 1)
- APP (amyloid beta precursor protein)
- PKM (pyruvate kinase M1/2)
- PFDN2 (prefoldin subunit 2)
- NACA (nascent polypeptide associated complex subunit alpha)
- ILF3 (interleukin enhancer binding factor 3)
- CCT8 (chaperonin containing TCP1 subunit 8)
- PRKDC (protein kinase, DNA-activated, catalytic subunit)
- RPL17-C18orf32 (RPL17-C18orf32 readthrough)
- RAI1 (retinoic acid induced 1)
- XPO1 (exportin 1)

Decreased expression (100):
- ROBO2 (roundabout guidance receptor 2)
- PDE4D (phosphodiesterase 4D)
- PARD3 (par-3 family cell polarity regulator)
- FNDC3B (fibronectin type III domain containing 3B)
- ERO1A (endoplasmic reticulum oxidoreductase 1 alpha)
- THSD4 (thrombospondin type 1 domain containing 4)
- FTL (ferritin light chain)
- DOCK4 (dedicator of cytokinesis 4)
- NFAT5 (nuclear factor of activated T cells 5)
- MT2A (metallothionein 2A)
- IGFBP3 (insulin like growth factor binding protein 3)
- PTK2 (protein tyrosine kinase 2)
- PITPNC1 (phosphatidylinositol transfer protein cytoplasmic 1)
- FTH1 (ferritin heavy chain 1)
- ARHGAP26 (Rho GTPase activating protein 26)
- P4HB (prolyl 4-hydroxylase subunit beta)
- VPS13B (vacuolar protein sorting 13 homolog B)
- SIPA1L1 (signal induced proliferation associated 1 like 1)
- NEDD4L (NEDD4 like E3 ubiquitin protein ligase)
- ERBIN (erbb2 interacting protein)
- RASAL2 (RAS protein activator like 2)
- GBE1 (1,4-alpha-glucan branching enzyme 1)
- GLS2 (glutaminase 2)
- ARIH1 (ariadne RBR E3 ubiquitin protein ligase 1)
- RICTOR (RPTOR independent companion of MTOR complex 2)
- RPL35A (ribosomal protein L35a)
- EXT1 (exostosin glycosyltransferase 1)
- WAC (WW domain containing adaptor with coiled-coil)
- IGF2 (insulin like growth factor 2)
- LPP (LIM domain containing preferred translocation partner in lipoma)
- CITED2 (Cbp/p300 interacting transactivator with ED-rich tail 2)
- MAP1B (microtubule associated protein 1B)
- RAB7A (RAB7A, member RAS oncogene family)
- FMNL2 (formin like 2)
- NEGR1 (neuronal growth regulator 1)
- EGFR (epidermal growth factor receptor)
- IMMP2L (inner mitochondrial membrane peptidase subunit 2)
- SEMA3C (semaphorin 3C)
- ZSWIM6 (zinc finger SWIM-type containing 6)
- TTC28 (tetratricopeptide repeat domain 28)
- EDIL3 (EGF like and discoidin domains 3)
- ELL2 (elongation factor for RNA polymerase II 2)
- UTRN (utrophin)
- STRN3 (striatin 3)
- ARMH4 (armadillo like helical domain containing 4)
- ABL2 (ABL proto-oncogene 2, non-receptor tyrosine kinase)
- PTPRM (protein tyrosine phosphatase receptor type M)
- SMOC1 (SPARC related modular calcium binding 1)
- MAP3K2 (mitogen-activated protein kinase kinase kinase 2)
- CNOT1 (CCR4-NOT transcription complex subunit 1)
- MAP4K3 (mitogen-activated protein kinase kinase kinase kinase 3)
- NF1 (neurofibromin 1)
- GDNF (glial cell derived neurotrophic factor)
- SAMD4A (sterile alpha motif domain containing 4A)
- SLC35F3 (solute carrier family 35 member F3)
- SHANK2 (SH3 and multiple ankyrin repeat domains 2)
- BICC1 (BicC family RNA binding protein 1)
- PDLIM5 (PDZ and LIM domain 5)
- TBC1D5 (TBC1 domain family member 5)
- ZFAND3 (zinc finger AN1-type containing 3)
- ATP5F1B (ATP synthase F1 subunit beta)
- RAD51B (RAD51 paralog B)
- PTPRG (protein tyrosine phosphatase receptor type G)
- RBM39 (RNA binding motif protein 39)
- VTI1A (vesicle transport through interaction with t-SNAREs 1A)
- ASH1L (ASH1 like histone lysine methyltransferase)
- KTN1 (kinectin 1)
- TFG (trafficking from ER to golgi regulator)
- KMT2C (lysine methyltransferase 2C)
- BASP1 (brain abundant membrane attached signal protein 1)
- COG5 (component of oligomeric golgi complex 5)
- ZBTB20 (zinc finger and BTB domain containing 20)
- MKLN1 (muskelin 1)
- NDRG1 (N-myc downstream regulated 1)
- NRG1 (neuregulin 1)
- BRD2 (bromodomain containing 2)
- SRBD1 (S1 RNA binding domain 1)
- BZW2 (basic leucine zipper and W2 domains 2)
- KMT2E (lysine methyltransferase 2E (inactive))
- VEZT (vezatin, adherens junctions transmembrane protein)
- DST (dystonin)
- ASAP1 (ArfGAP with SH3 domain, ankyrin repeat and PH domain 1)
- PYGL (glycogen phosphorylase L)
- ALCAM (activated leukocyte cell adhesion molecule)
- PDIA3 (protein disulfide isomerase family A member 3)
- NUP58 (nucleoporin 58)
- MORF4L2 (mortality factor 4 like 2)
- LGALS1 (galectin 1)
- CRIM1 (cysteine rich transmembrane BMP regulator 1)
- CCNL1 (cyclin L1)
- AGAP1 (ArfGAP with GTPase domain, ankyrin repeat and PH domain 1)
- EGR1 (early growth response 1)
- HMGA1 (high mobility group AT-hook 1)
- TJP1 (tight junction protein 1)
- FAM135A (family with sequence similarity 135 member A)
- B2M (beta-2-microglobulin)
- NHSL1 (NHS like 1)
- HERC4 (HECT and RLD domain containing E3 ubiquitin protein ligase 4)
- TSC22D2 (TSC22 domain family member 2)
- CDK2AP2 (cyclin dependent kinase 2 associated protein 2)
